Organism: Homo sapiens
Source: Harmonizome dataset CMAP Signatures of Differentially Expressed Genes for Small Molecules
Set type: small molecule perturbation
Association: gene-small molecule associations by differential expression of gene following small molecule perturbation
Measurement: gene expression by microarray

Increased expression (99):
TNFRSF25, SLC17A7, TEX14, NCALD, SCUBE3, TNFSF9, SEMA7A, VEZT, MAN1A2, REEP2, EMC1, CYP4F2, RBM5, HFE, NF2, NXF2, CYP2D6, TGFA, TRIM29, POLR2A, HOXC5, SIRT5, ZFHX2, DGCR8, BORCS6,
ACRV1, C22orf46P, CNTN1, HPGD, AK1, DGCR2, MAFF, PARD6B, TMT1A, ATP2A3, DGAT1, RAB40AL, KANSL1L, AP5Z1, NPY2R, CD48, EFNB3, PHF8, FZR1, FXYD2, PMS2P3, ABCG4, CDKN1C, SULT4A1, LTBP4,
FGF12, ITGB4, HLA-DOA, GLRX, KEL, SUGP1, GOLGA8A, MYH6, EDNRA, GNAT2, MALL, PGR, MYL10, SNHG14, OAZ3, MTCP1, DEFA5, HOXA10, HBEGF, NAA80, CSNK1G1, RMND5A, SPINK5, KCNN1, RASSF2,
IL2RB, HHLA1, SH3BP2, PSG4, FBXO4, CD248, TNS1, LAMP1, MRTFA, TNFRSF11B, BCL2, FRMD1, CPED1, PVR, AIRE, SMAD1, DRD2, OBSCN, RNF122, COL1A1, RAB6B, TPK1, KCNK12, PLCD1

Decreased expression (98):
- ACADS (acyl-CoA dehydrogenase short chain)
- ADAP2 (ArfGAP with dual PH domains 2)
- ARC (activity regulated cytoskeleton associated protein)
- ARHGAP4 (Rho GTPase activating protein 4)
- ATP6V0A4 (ATPase H+ transporting V0 subunit a4)
- AXIN1 (axin 1)
- C14orf93 (chromosome 14 open reading frame 93)
- C1orf105 (chromosome 1 open reading frame 105)
- C1QTNF3 (C1q and TNF related 3)
- CCDC134 (coiled-coil domain containing 134)
- CD79B (CD79b molecule)
- CD82 (CD82 molecule)
- CDON (cell adhesion associated, oncogene regulated)
- CEL (carboxyl ester lipase)
- CLCF1 (cardiotrophin like cytokine factor 1)
- CLCN6 (Cl-/H+ antiporter 6)
- CLDN1 (claudin 1)
- CSF1R (colony stimulating factor 1 receptor)
- CYP26A1 (cytochrome P450 family 26 subfamily A member 1)
- DGKE (diacylglycerol kinase epsilon)
- DNAJA4 (DnaJ heat shock protein family (Hsp40) member A4)
- DNMT3A (DNA methyltransferase 3 alpha)
- DOK5 (docking protein 5)
- DTX2 (deltex E3 ubiquitin ligase 2)
- EGFL7 (EGF like domain multiple 7)
- F2R (coagulation factor II thrombin receptor)
- FAM110B (family with sequence similarity 110 member B)
- FAM30A (family with sequence similarity 30 member A)
- FBRS (fibrosin)
- FHIP2B (FHF complex subunit HOOK interacting protein 2B)
- FLT4 (fms related receptor tyrosine kinase 4)
- FURIN (furin, paired basic amino acid cleaving enzyme)
- GABRB2 (gamma-aminobutyric acid type A receptor subunit beta2)
- GNG7 (G protein subunit gamma 7)
- GPRC5D (G protein-coupled receptor class C group 5 member D)
- GRPR (gastrin releasing peptide receptor)
- H2AC15 (H2A clustered histone 15)
- H3C6 (H3 clustered histone 6)
- HNRNPA3P1 (heterogeneous nuclear ribonucleoprotein A3 pseudogene 1)
- IRF2BP1 (interferon regulatory factor 2 binding protein 1)
- KRT15 (keratin 15)
- LAMP3 (lysosome associated membrane protein 3)
- LOC390998
- LRRC49 (leucine rich repeat containing 49)
- LRRC61 (leucine rich repeat containing 61)
- LRRC8E (leucine rich repeat containing 8 VRAC subunit E)
- MATK (megakaryocyte-associated tyrosine kinase)
- MCOLN1 (mucolipin TRP cation channel 1)
- MEIS2 (Meis homeobox 2)
- MFSD11 (major facilitator superfamily domain containing 11)
- MTCL1 (microtubule crosslinking factor 1)
- MYOZ1 (myozenin 1)
- NALF1 (NALCN channel auxiliary factor 1)
- NIPAL2 (NIPA like domain containing 2)
- NKX3-2 (NK3 homeobox 2)
- NLRX1 (NLR family member X1)
- NRGN (neurogranin)
- NXPH4 (neurexophilin 4)
- OLFML2A (olfactomedin like 2A)
- OVOL1 (ovo like transcriptional repressor 1)
- PADI1 (peptidyl arginine deiminase 1)
- PDK1 (pyruvate dehydrogenase kinase 1)
- PICK1 (protein interacting with PRKCA 1)
- PLA2G4C (phospholipase A2 group IVC)
- PLAC1 (placenta associated 1)
- PLEKHO2 (pleckstrin homology domain containing O2)
- PODXL2 (podocalyxin like 2)
- POM121 (POM121 transmembrane nucleoporin)
- POMT2 (protein O-mannosyltransferase 2)
- PREX2 (phosphatidylinositol-3,4,5-trisphosphate dependent Rac exchange factor 2)
- PROS1 (protein S)
- PRSS22 (serine protease 22)
- RAB3IL1 (RAB3A interacting protein like 1)
- RELB (RELB proto-oncogene, NF-kB subunit)
- RGS20 (regulator of G protein signaling 20)
- SEC14L5 (SEC14 like lipid binding 5)
- SGTA (small glutamine rich tetratricopeptide repeat co-chaperone alpha)
- SLC66A1 (solute carrier family 66 member 1)
- SLIT2 (slit guidance ligand 2)
- SPACA9 (sperm acrosome associated 9)
- SPRYD7 (SPRY domain containing 7)
- TAB1 (TGF-beta activated kinase 1 (MAP3K7) binding protein 1)
- TBC1D17 (TBC1 domain family member 17)
- TBC1D19 (TBC1 domain family member 19)
- TDRD1 (tudor domain containing 1)
- TICAM1 (TIR domain containing adaptor molecule 1)
- TMCC2 (transmembrane and coiled-coil domain family 2)
- TMPRSS4 (transmembrane serine protease 4)
- TRAIP (TRAF interacting protein)
- TUBA3C (tubulin alpha 3c)
- TYRP1 (tyrosinase related protein 1)
- WNT10B (Wnt family member 10B)
- XDH (xanthine dehydrogenase)
- ZCWPW1 (zinc finger CW-type and PWWP domain containing 1)
- ZNF506 (zinc finger protein 506)
- ZNF516 (zinc finger protein 516)
- ZNF770 (zinc finger protein 770)
- ZSCAN31 (zinc finger and SCAN domain containing 31)

Gene set: spironolactone-2226
